# CRCGN015_MCF10A_48H:K20

Organism: Homo sapiens
Source: Harmonizome dataset Carcinogenome Chemical Perturbation Carcinogenicity Signatures
Set type: small molecule perturbation
Association: gene-small molecule perturbation associations by differential expression of gene following small molecule perturbation
Measurement: gene expression by L1000 assay

kynurenic-acid 34.54 um perturbation at 48 h in MCF10A (Carcinogenome)

Increased expression (3):
- METRN (meteorin, glial cell differentiation regulator)
- KCTD5 (potassium channel tetramerization domain containing 5)
- IKBKB (inhibitor of nuclear factor kappa B kinase subunit beta)

Decreased expression (3):
- PSMD10 (proteasome 26S subunit, non-ATPase 10)
- HERPUD1 (homocysteine inducible ER protein with ubiquitin like domain 1)
- KRT14 (keratin 14)
